Doxorubicin (hydrochloride)_SNU-423
Homo sapiens, Harmonizome dataset Tahoe Therapeutics Tahoe 100M Perturbation Atlas

Doxorubicin (hydrochloride) perturbation in SNU-423 cell line (Tahoe Therapeutics)

Set type: drug perturbation
Association: gene-drug perturbation associations by differential expression of gene following drug perturbation
Measurement: gene expression by RNA-seq

Increased expression (100):
EEF2, CADM1, MYH9, FN1, KCNMA1, SOD2, NEDD4L, NAP1L1, ABTB2, TNIP1, EPS8, SPARC, WTAP, SMAD3, FLNA, EPB41L2, GLS2, TGFBI, EFNA5, HSP90AB1, OGA, SPAG9, ZFAND3, AHR, FMNL2,
HELZ, CXCL8, ATP13A3, P4HA1, SFTPA2, PABPC1, CNNM2, RERE, SPTBN1, MATR3, PPP4R4, IGFN1, KYNU, UGCG, EEF1A1, TSC22D2, PCBP2, HLA-E, PTPRK, USP37, ERO1A, TXNRD1, BTAF1, TNFAIP3, UBC,
NEK7, ICAM1, HIVEP2, SDC4, RICTOR, TMEM123, ABCA1, HUWE1, SLC35F3, ANKRD11, USP9X, NPM1, IPO7, SMG1, PLOD2, CCNL1, DYRK1A, GPBP1, FBXO42, UBR5, HELLS, CANX, XPO1, ANLN, TMEM178B,
HNRNPU, IRAK2, IL6, KDM6A, GOLGA4, KDM3A, DCBLD1, KDM2A, CYLD, BRD2, MAP4K5, DIAPH3, HBS1L, PPP1R15A, PIK3C2A, CRIM1, NHS, ECPAS, OPTN, ARRDC3, UBE2H, RBPJ, RSRC2, KMT2C, SRGN

Decreased expression (100):
DCBLD2, IQCJ-SCHIP1, GAPDH, BICC1, VCAN, MT2A, MAGI2, MARCKS, VCL, FRMD4A, TMSB10, VIM, IFIT3, IGFBP3, CENPF, NAV1, GLIS3, STAT1, ZMYND8, PPARD, ENO1, IFI16, PTPN12, EGR1, PITPNC1,
OSMR, NABP1, TOP2A, RIGI, AGAP1, RPS12, NAMPT, GBE1, LRRFIP1, GPC6, ITGB1, ITGA3, RPL35A, NDRG1, MKI67, TANC2, ITGA2, EDIL3, CD44, RAI14, RPL37A, BASP1, COL6A3, IFI6, CLIC4,
AKAP12, SBF2, LDHA, PLSCR1, CDCP1, IFITM3, GRIN2A, TRIO, IFITM1, SP100, RTN4, NAV2, FAM20C, CASK, EIF2AK2, ZBTB38, MX1, FNDC3B, MMP12, IFIT2, TNS3, HDAC8, PAPPA, DIAPH2, HDAC9,
LRRC7, SERPINE1, RPL36, TFPI, PMP22, RPL35, PLIN2, RPL26, SMYD3, ANKRD12, PSD3, KLF6, JMJD1C, RPL9, TENM2, KIF4A, FBXO11, STK17A, PARP14, KRT19, RPS19, CDC42BPA, ARPC2, PMEPA1, IRF2BP2
